Set: CPC006 SW620 6H-ku 0060648 trihydrochloride-10.0
Species: Homo sapiens
Database: Enrichr library LINCS L1000 Chem Pert
Set type: genes differentially expressed after treatment with a drug or compound
Resource: https://clue.io/

Up-regulated or higher (63):
- BEST2 (bestrophin 2)
- ANKRA2 (ankyrin repeat family A member 2)
- SRCAP (Snf2 related CREBBP activator protein)
- GNB5 (G protein subunit beta 5)
- DSG2 (desmoglein 2)
- COPS7B (COP9 signalosome subunit 7B)
- MEAK7 (MTOR associated protein MEAK7)
- OTUB1 (OTU deubiquitinase, ubiquitin aldehyde binding 1)
- NRG1 (neuregulin 1)
- RELB (RELB proto-oncogene, NF-kB subunit)
- LIMK2 (LIM domain kinase 2)
- MOG (myelin oligodendrocyte glycoprotein)
- ABI3BP (ABI family member 3 binding protein)
- ABR (ABR activator of RhoGEF and GTPase)
- CALD1 (caldesmon 1)
- DIMT1 (DIM1 rRNA methyltransferase and ribosome maturation factor)
- CDK1 (cyclin dependent kinase 1)
- KCNMA1 (potassium calcium-activated channel subfamily M alpha 1)
- TLCD3A (TLC domain containing 3A)
- NCR3 (natural cytotoxicity triggering receptor 3)
- DNAH3 (dynein axonemal heavy chain 3)
- NBR1 (NBR1 autophagy cargo receptor)
- FMO5 (flavin containing dimethylaniline monoxygenase 5)
- KRT5 (keratin 5)
- PLPBP (pyridoxal phosphate binding protein)
- TAF4 (TATA-box binding protein associated factor 4)
- CAPN9 (calpain 9)
- H2BC8 (H2B clustered histone 8)
- GNG5 (G protein subunit gamma 5)
- HNF4A (hepatocyte nuclear factor 4 alpha)
- ZNF329 (zinc finger protein 329)
- PPFIBP2 (PPFIB scaffold protein 2)
- KLHL27 (kelch like family member 27)
- MEIS3P1 (Meis homeobox 3 pseudogene 1)
- KCNK15 (potassium two pore domain channel subfamily K member 15)
- CCND2 (cyclin D2)
- PRNP (prion protein (Kanno blood group))
- MAP2K2 (mitogen-activated protein kinase kinase 2)
- G6PC2 (glucose-6-phosphatase catalytic subunit 2)
- ARSD (arylsulfatase D)
- COPS8 (COP9 signalosome subunit 8)
- ZNF33B (zinc finger protein 33B)
- DKFZP434A062 (uncharacterized LOC26102)
- UCP3 (uncoupling protein 3)
- ATP6V0A1 (ATPase H+ transporting V0 subunit a1)
- CHRDL1 (chordin like 1)
- CCKBR (cholecystokinin B receptor)
- NR0B1 (nuclear receptor subfamily 0 group B member 1)
- CNPY3 (canopy FGF signaling regulator 3)
- IPPK (inositol-pentakisphosphate 2-kinase)
- PPIA (peptidylprolyl isomerase A)
- HEATR1 (HEAT repeat containing 1)
- ITGB5 (integrin subunit beta 5)
- ABI2 (abl interactor 2)
- EI24 (EI24 autophagy associated transmembrane protein)
- TSKU (tsukushi, small leucine rich proteoglycan)
- ACO2 (aconitase 2)
- AURKB (aurora kinase B)
- PLA2G2E (phospholipase A2 group IIE)
- NPHP4 (nephrocystin 4)
- MTMR7 (myotubularin related protein 7)
- ITPKA (inositol-trisphosphate 3-kinase A)
- CACNA1D (calcium voltage-gated channel subunit alpha1 D)

Down-regulated or lower (82):
- HLA-DRA (major histocompatibility complex, class II, DR alpha)
- ABCE1 (ATP binding cassette subfamily E member 1)
- AHNAK (AHNAK nucleoprotein)
- ABCC8 (ATP binding cassette subfamily C member 8)
- FHL2 (four and a half LIM domains 2)
- EIF2AK1 (eukaryotic translation initiation factor 2 alpha kinase 1)
- NR2F6 (nuclear receptor subfamily 2 group F member 6)
- PXN (paxillin)
- CDC14B (cell division cycle 14B)
- CREB3L1 (cAMP responsive element binding protein 3 like 1)
- FAM149B1 (family with sequence similarity 149 member B1)
- APEH (acylaminoacyl-peptide hydrolase)
- NPBWR2 (neuropeptides B and W receptor 2)
- DSP (desmoplakin)
- EPS8 (EGFR pathway substrate 8, signaling adaptor)
- AGL (amylo-alpha-1,6-glucosidase and 4-alpha-glucanotransferase)
- ATP5MJ (ATP synthase membrane subunit j)
- DNASE1L1 (deoxyribonuclease 1 like 1)
- PRR15L (proline rich 15 like)
- C10orf95 (chromosome 10 open reading frame 95)
- APMAP (adipocyte plasma membrane associated protein)
- IGFBP1 (insulin like growth factor binding protein 1)
- DPP6 (dipeptidyl peptidase like 6)
- CASP2 (caspase 2)
- GABRR2 (gamma-aminobutyric acid type A receptor subunit rho2)
- PKLR (pyruvate kinase L/R)
- ELK4 (ETS transcription factor ELK4)
- CISD1 (CDGSH iron sulfur domain 1)
- ABCC6 (ATP binding cassette subfamily C member 6)
- CLDN7 (claudin 7)
- ASF1A (anti-silencing function 1A histone chaperone)
- ACTN4 (actinin alpha 4)
- BTD (biotinidase)
- AP1M2 (adaptor related protein complex 1 subunit mu 2)
- CACNB1 (calcium voltage-gated channel auxiliary subunit beta 1)
- DHDDS (dehydrodolichyl diphosphate synthase subunit)
- ENPP1 (ectonucleotide pyrophosphatase/phosphodiesterase 1)
- NPEPL1 (aminopeptidase like 1)
- NPRL2 (NPR2 like, GATOR1 complex subunit)
- CEND1 (cell cycle exit and neuronal differentiation 1)
- HTR3A (5-hydroxytryptamine receptor 3A)
- ATXN7L1 (ataxin 7 like 1)
- PMP22 (peripheral myelin protein 22)
- HFE (homeostatic iron regulator)
- TMEM230 (transmembrane protein 230)
- OR2W1 (olfactory receptor family 2 subfamily W member 1)
- DICER1 (dicer 1, ribonuclease III)
- SH3BP5 (SH3 domain binding protein 5)
- CCHCR1 (coiled-coil alpha-helical rod protein 1)
- SOX11 (SRY-box transcription factor 11)
- ADRA1A (adrenoceptor alpha 1A)
- IGFBP2 (insulin like growth factor binding protein 2)
- MELK (maternal embryonic leucine zipper kinase)
- GRM5 (glutamate metabotropic receptor 5)
- SEC22B (SEC22 homolog B, vesicle trafficking protein)
- EBAG9 (estrogen receptor binding site associated antigen 9)
- ARID4A (AT-rich interaction domain 4A)
- ABCA5 (ATP binding cassette subfamily A member 5)
- GPATCH1 (G-patch domain containing 1)
- HBB (hemoglobin subunit beta)
- REEP4 (receptor accessory protein 4)
- ATG9A (autophagy related 9A)
- ABCA6 (ATP binding cassette subfamily A member 6)
- NOP14-AS1 (NOP14 antisense RNA 1)
- GINS1 (GINS complex subunit 1)
- HNRNPL (heterogeneous nuclear ribonucleoprotein L)
- ATXN1 (ataxin 1)
- DMWD (DM1 locus, WD repeat containing)
- CIB2 (calcium and integrin binding family member 2)
- OGT (O-linked N-acetylglucosamine (GlcNAc) transferase)
- FKBP1A (FKBP prolyl isomerase 1A)
- COPB2 (coat protein complex I subunit beta 2)
- HOXA11 (homeobox A11)
- NRAS (NRAS proto-oncogene, GTPase)
- CDK5RAP3 (CDK5 regulatory subunit associated protein 3)
- CCL5 (C-C motif chemokine ligand 5)
- LMO4 (LIM domain only 4)
- CACNA1I (calcium voltage-gated channel subunit alpha1 I)
- BMP1 (bone morphogenetic protein 1)
- TOP2A (DNA topoisomerase II alpha)
- ARHGAP33 (Rho GTPase activating protein 33)
- NALF2 (NALCN channel auxiliary factor 2)
